# USP1

Organism: Homo sapiens
Source: Harmonizome dataset LINCS L1000 CMAP CRISPR Knockout Consensus Signatures
Set type: gene perturbation
Association: gene-gene associations by differential expression of gene A following perturbation of gene B
Measurement: gene expression by L1000 assay

ubiquitin specific peptidase 1. This gene encodes a member of the ubiquitin-specific processing (UBP) family of proteases that is a deubiquitinating enzyme (DUB) with His and Cys domains. This protein is located in the cytoplasm and cleaves the ubiquitin moiety from ubiquitin-fused precursors and ubiquitinylated proteins. The protein specifically deubiquitinates a protein in the Fanconi anemia (FA) DNA repair pathway. Alternate transcriptional splice variants have been characterized. [provided by RefSeq, Jul 2008] (NCBI Entrez Gene Database, 7398)

Increased expression (248):
CD9, SPINK1, BAMBI, IPO13, PDE4A, RGCC, AKR1C3, AMIGO2, HLA-DQA1, SLC27A3, PRR7, SEMA3C, METRN, JCHAIN, NPEPL1, GRB7, HOMER3, NPRL2, LYN, TRAF5, ITGA3, SLC7A5, PTK2B, FXYD2, C3,
PCNA, PPP1R3C, MYB, SLC6A8, EREG, TUBB6, XIC, IER5, SIRPA, KRT6A, CFD, AREG, HTRA1, CDK5RAP3, PLN, CDK14, TPM2, SIK1, SHB, PKD2, KIAA0930, THBS2, ALOX5, MICALL1, PXN,
PODXL, YBX3, JAG1, CYB5A, GAS6, ALOX5AP, KANK1, LYPLA1, SPON2, RNF128, FLNC, CLDN10, FCGR2B, PERP, ADAM9, GPX1, G0S2, P4HTM, ACTC1, USP32P2, BHLHE41, MAOA, PYCARD, POLR2L, POLR1D,
SNAI2, SCAF4, TAGLN, TMEM176A, MZB1, ACTG2, TOB1, PILRB, REX1BD, TLN1, RASGRP3, FHOD3, NDUFA5, FBP1, PLTP, FERMT1, MTCL1, SNCA, EHD2, AGRN, ABCC5, PLEKHM1, GPX2, SLC26A6, TGFA,
APOC1, VCAN, CELSR1, DES, ZNF589, THAP11, MET, FSCN1, GREM1, CPSF4, POLR2J, COG2, FKBP11, SLC4A2, DOCK4, DAB2, PDLIM7, PTPRO, FABP4, TPSAB1, TGM2, DMPK, ATP2B2, POU2AF1, AKR1B1,
DIPK1A, PFKM, COA3, TMEM63A, ANXA4, UGDH, CST1, DPYSL2, KRT17, SMAD7, PLPP2, LAMC2, HYOU1, CXCL5, OLIG2, TARBP1, NRIP1, SLC38A6, APOD, PRDX3, GSDME, FIS1, LRFN4, NDUFS7, TNFRSF17,
VPS72, ADCY7, COPS7A, DENND4B, PDLIM3, TIMM13, CPA3, THOC7, PLXNA1, MME, S100A2, UPK1B, RIN2, TP53I3, PRP4K, MYH11, CD52, ATP5MF, ADA, GALNT14, TRMT61B, ATP5F1D, FGB, MED14, NETO2,
GPR87, PUS7, GSDMB, NCF2, CD86, GUSBP3, IMPDH2, TRIP6, ACADVL, ATP2A2, TSPOAP1, FBLN2, MAZ, CAV1, TRIO, FTH1, KCTD12, NPIPB3, ORAI3, FGR, TSPAN12, LSM7, ANTKMT, NEIL1, CTSH,
ARNT2, PPP1R14B, CPOX, MFAP5, ADARB1, FLNA, DVL3, CSF2RB, DDIT3, FAM193B, ATOX1, ACSL4, GPNMB, NPAS2, TPST2, CCDC51, SCAND1, RBM8A, TGFB1, TPI1, PLEKHJ1, WSB1, PLXNB1, ZNF277, TCF4,
DKK3, SATB2, HMGCS1, MICAL1, SCD, HCFC1R1, UBA3, ATP5ME, PLS1, CDH2, NME1, COL7A1, ENGASE, KCNS3, GALNT10, ADORA2B, PNPLA6, ITGAX, EXT1, FAM3C, MED22, BCL2L1, NBEAL2

Decreased expression (250):
USP1, PLA2G2A, GPC3, TSPAN13, ID4, GPM6B, TFPI, REEP1, SELENOP, NR2F2, NUPR1, CLU, CALCA, ARID4A, DNAJA3, CD99, GBP1, PEG3, AZGP1, ASS1, ATP9A, SFRP1, IL6ST, WLS, NPR3,
SLC27A2, NPY1R, CSRP3, PDZD2, IFITM1, MAL, GCH1, PENK, ACP3, IFI44L, TMSB15A, HOXC6, PROM1, NEFH, RARRES1, BTG3, EGR3, SORT1, ERAP2, LGALS13, TGFBR3, ALDH1A2, CAPZB, RBBP4, RAD23B,
PRPH, ABCA8, MATN2, IFI44, GPX3, CTH, GPX7, GNAS, CPE, TSPAN8, F2RL1, RNF144A, PRKACB, ENPP1, ATF3, ADGRG2, TFDP2, EMP2, TSPYL5, ATP1A1, ID2, EPCAM, ANXA3, PSAT1, BST2,
TENT5A, SMARCA1, MX1, S100A7, RHOBTB3, FAM171A1, TBX3, FCGBP, SERPINA3, RSAD2, SERPINB9, FKBP5, U2AF1, OLFM1, PCSK1, CRISPLD2, KRT81, MGP, IFI6, SPRED2, USP18, CDC20, DCN, HDAC1, GLO1,
IQGAP2, ERGIC2, PNMA1, AKIRIN1, MYO1C, BBX, USP11, YAP1, HERC5, ADCY3, KLK7, KLK5, DNM1L, GMDS, SLIT2, NAB1, C2CD2, TRH, CD34, ATAD2, SRSF4, CALML5, DAXX, NELL2, SSX2IP,
BANK1, SERBP1, RCAN1, KIFAP3, LMO2, EIF2S3, DHTKD1, TACSTD2, APOA1, NR4A1, CLCC1, PCK1, YES1, DNASE1L3, ID3, ISLR, UBE2I, DIRAS3, LXN, CPVL, IFITM3, CAST, ACSS3, ABAT, STMN2,
ASH2L, GPR171, MALL, CDC42EP4, KAZN, SARS1, SPINK4, LPIN1, CYP39A1, GSN, PRSS8, MT1M, PTCH1, FUCA1, ISG20, LTF, NRN1, IFI27, GABRP, C4BPB, OLFML2A, ARG2, C21orf91, RTP4, ISL1,
EPB41L4B, PTBP3, CSGALNACT1, ARHGAP15, ETV1, CALCB, IGFBP5, AKAP12, FRZB, IFT25, EIF5A, RNF138, CREM, XBP1, SLC12A2, SRRM1, S100P, ITPR3, NHS, GSTM3, FAR2, ZZZ3, PTTG1IP, SPINT2, NAV3,
PEBP1, PHACTR2, MOCOS, USP33, CDS1, IER2, MAPK14, AP2B1, PEF1, CCR7, DEPDC1, MDFIC, CLIC3, TFAP2C, LANCL2, KLF6, SLC16A4, CLDN3, PIGK, PTGER3, PLPP3, CDC42, SLC26A3, CEACAM1, ADD3,
FMR1, LEPROT, HACD3, MAN1A1, C1orf115, ALDH1A3, MARCKSL1, SS18, SARAF, MLF1, ZFP36L1, PEX3, CYP1B1, KIF1B, ABHD4, LEPR, WASF2, S100A8, ECHDC2, MAGOH, UBE2E1, CFLAR, FZD7, CHPT1, CHODL

Link: https://ncbi.nlm.nih.gov/gene/7398
